# TUBB4B

Organism: Homo sapiens
Source: Harmonizome dataset LINCS L1000 CMAP CRISPR Knockout Consensus Signatures
Set type: gene perturbation
Association: gene-gene associations by differential expression of gene A following perturbation of gene B
Measurement: gene expression by L1000 assay

tubulin, beta 4B class IVb.  (NCBI Entrez Gene Database, 10383)

Increased expression (250):
MYBPC1, DLK1, LGALS1, SRPX, DES, RTN2, CKM, KLHL41, TNNC1, EEF1A2, CD320, FIS1, DNAJA3, ENO3, RNASE1, TNNT1, IFITM1, NES, SUPV3L1, GAS1, EIF1AY, MYL1, BST2, LY6E, PDGFRL,
TNNI1, PEG10, FXYD1, IFI6, TNNI2, ACTA1, TTN, RPS4Y1, ID1, SYNM, HMGCS1, IFIT1, TAGLN, MYOT, TSPAN4, TPM3, KDM5D, NFKBIE, LRRC17, KAZN, APOD, LDB3, PDLIM3, LGALS3BP, ACTC1,
TNNC2, MYL11, IFIT3, SLC75A1, MYL2, SLIT2, SPRY1, PDGFD, LUM, ELN, FABP4, AKR7A2, CCNB1, CSRP3, GLS, RYR1, CLIC5, MXRA7, IFI44L, NCAM1, DCN, IFITM2, FSTL1, ANK2, MYH11,
PYGM, ATP1A2, PTN, PMP22, POLR2L, ATP2A1, NEFH, TNNT3, PNMA2, COLEC12, LCP1, NR2F2, MFAP2, CXCL14, SV2C, LAMP5, PDLIM2, DYNLL1, OGN, MB, SLN, MYBPC2, IFIT5, LPCAT1, OLFML2A,
MYH2, CDCA4, ADO, CAPN3, OLFM4, SFRP1, IFIT2, TSPAN8, MYOZ1, CASQ2, BIN1, AKR1B1, FBLN5, ZCCHC24, MYOZ2, PGC, EML3, METRN, NELFB, CILP, SGCE, NFATC3, L1CAM, SSPN, TIMM17B,
COL3A1, TIMM22, RELN, SDC3, SMPX, SNAP25, IFI27, CALCA, COL5A1, PDGFRA, PFKM, UBE2S, THBS4, ISLR, RBPMS, CRYAB, HERC5, TENT5A, BCAT2, COL4A3, TIMP3, PLXNC1, LIMCH1, PRKCZ, RRAS2,
ASPN, ABHD17A, CAND2, APOBEC2, CKMT2, WWTR1, KANK2, RPL36, MYL4, CRABP1, NXN, COL16A1, AMPD1, HSPB8, IL32, IER5, HRC, NIBAN1, TUBB4B, MYOM2, FLNC, COL14A1, BLTP2, PRMT1, DEXI,
MYOM1, ZFHX4, CXCL12, NAP1L4, SCRIB, VWF, FST, MT1E, LDOC1, FXYD6, RNPS1, MYH7, STAB1, PLAGL1, SRM, MYL3, MGP, NRCAM, SOX9, CD58, PDE4DIP, SACS, FABP7, OAS1, KEAP1,
RSAD2, PTP4A3, SST, MIA, RNF19B, LAMC1, TXLNA, LGR5, RGL1, TAC1, DDR2, HOPX, CAVIN1, DDX3Y, IGF2BP3, PLN, SMAD7, U2AF2, KIF1A, ARHGAP29, SGCD, SMTN, PLK2, CHRNA1, ATP5F1D,
ISG15, TIMP1, DPYSL3, C7, SFRP4, JAG2, SYNPO2L, RXRA, LAMA2, FMO2, TRIO, ZBTB18, PRELP, TSC22D2, ZNF593, SAMD4A, NDUFS7, SPARC, MRPS2, PRKDC, MXRA5, AP2A2, STUB1, GNA11, NBL1

Decreased expression (250):
RGCC, ADM, SERPINA1, CA2, S100A9, ADI1, SLC1A1, CAMK2N1, XIC, MAL, KYNU, TACSTD2, S100A8, CSTA, MAFB, CEACAM6, CST1, CA12, GJA1, SCGB2A1, CHP1, SLC39A8, PRKACB, SH3YL1, GBP2,
EPCAM, GRB7, HS2ST1, KRT19, CCNB1IP1, S100A7, ATF3, PTBP3, ALDH2, RHOB, LEF1, SCGB2A2, S100A10, RMND1, KMO, SLC2A3, UCP2, OPN3, CPD, DAZAP2, KLF9, SRP72, GLIPR1, NMD3, HSD11B1,
TMEM45A, BID, COBLL1, STEAP1, HGD, GCLC, TRPS1, MPO, TFRC, CORO1C, PERP, CITED2, SERPINB1, UFD1, DMTF1, FCER1A, HSD11B2, CASP4, UFC1, S100A12, MMP10, PAK1, GOLT1B, VAMP8, SCNN1A,
ADPRM, MAP2K6, SNHG32, MFSD1, GRB14, YPEL5, POLR2D, EZR, ZNF277, NFYA, HACD2, MAP2K1, CNOT8, ELANE, DEFB1, AKR1C3, NAXD, CD9, KDM7A, HACD3, CRISP3, FKBP5, USP3, IVNS1ABP, TOMM20,
IL1R2, MNS1, LAMC2, MNDA, HILPDA, BPGM, MAP1LC3B, MAN1A1, KRT15, CXCL8, CIAO3, GALNT3, SERINC5, ELL2, CTSV, ANKS1B, CEMIP, SLC3A1, FAM13A, H2BC5, CCL14, MRPL18, MICA, RNF111, MTARC2,
CALML4, SAT1, PRPF4, ATP6V0A4, DGKA, NAT1, ZNF467, CTNNA1, TBC1D31, FRS2, CYP27B1, SLC31A2, GNAQ, ITM2C, AKR1B10, ABITRAM, RANBP9, ITK, GPATCH2, RAB13, ABI1, ADD3, BAZ1A, MMP12, NAPG,
HSPA6, PITPNC1, TBC1D1, EGLN3, NUDT9, ISG20, GNA13, RAB4A, NRGN, HSPA4, ERO1A, CLDND1, ANXA1, TPD52L1, CRYZL1, SEM1, DIPK1A, GRAMD2B, PMAIP1, TFPI2, PFKP, RAB25, OSTF1, PRPF18, SELENOT,
DCPH1, C3orf52, DDHD2, ST3GAL6, TSC22D1, ACOT13, GDI2, ZDHHC17, CERS6, SNAP23, YAF2, ACAT2, ALDH5A1, OGA, SHTN1, COPS2, BCL11A, ATG5, SPINT2, MCM2, B3GNT2, EIF5, MRS2, YAP1, RAB17,
CTSS, SSBP3, TPRKB, PAICS, FCN1, SMC1A, LGALS2, SNX13, ARHGEF3, LPAR6, SOX4, TMT1A, TPM4, EVI2A, RCHY1, KIN, FAR2, TOX3, CYTH2, SMYD2, ITPR1, CDKN1A, ABHD6, BAG3, CYTIP,
HLA-DOB, JAK1, ACLY, STC1, MMD, MAN1A2, CLPX, YWHAZ, METAP2, TCP1, BLNK, PRKAR2B, CD44, EEF1AKMT3, ASPH, MMP9, PRR13, TWSG1, MYO5A, TNFAIP8, FDX1, FBXO28, RTN4, AZIN1, DHRS9

Link: https://ncbi.nlm.nih.gov/gene/10383
